BRD-A18328003_GDC-0980_SKBR3_24_h_10_um
Homo sapiens, Harmonizome dataset LINCS L1000 CMAP Signatures of Differentially Expressed Genes for Small Molecules

Set type: small molecule perturbation
Association: gene-small molecule associations by differential expression of gene following small molecule perturbation
Measurement: gene expression by L1000 assay

Increased expression (168):
1060P11.3 ABCG1 ACSM3 ACTA2 AGR2 AHNAK AKAP9 ALCAM AMIGO2 ANKRA2 ANKRD36B ANXA11 ATP5MC2 BASP1 BNIP3L BTF3 BTG1 CAMK2N1 CAMLG CCNB1IP1 CCNG1 CCNG2 CD55 CDK7 CDKN1B
CDKN1C CEACAM6 CIRBP CLDN4 CPD CREBL2 CRISP3 CST1 CTSL DARS1 DDB2 DEPTOR DNAJC12 DUSP1 EIF2S3 EIF3D EIF3F EIF3L EIF4B ELF3 EPCAM ERAP2 ERBB3 ESR1 EXPH5
EYA2 FAS FAXDC2 FOXN3 FOXO3 FXR1 FXYD3 GALNT7 GBP2 GCC2 GDF15 GPR137B GRB7 GREM1 GULP1 HBP1 HERPUD1 HIGD2A HIVEP2 HNRNPA1 IGBP1 IMPDH2 IRS1 IRS2 ITPR3
KAT6B KDM3A KLHL24 KRT19 LAMB2 LAMP2 LCN2 LETMD1 LGALS8 LINC00342 LOC100272216 LOX LRRC17 LTA4H LXN MACROD1 MAFF MARCKS MARF1 MBNL2 MEIS1 MGLL MLPH MTUS1 MUC1
MUC16 MVP MYLIP MYO6 N4BP2L1 N4BP2L2 NBR1 NCK2 NEDD9 NOP53 NOTCH2NLA NPIPB3 OBSL1 OGT PACSIN3 PBX1 PCM1 PDGFD PDGFRL PHF3 PLAT POLR1D PSCA PTPN12 QARS
RAB13 RAB4A RAP1GAP RGS10 RIOK3 RPL14 RPL22 RPL31 RPL36 RPL4 RSL1D1 RTN2 S100P SAT1 SCAMP1 SCGB2A1 SCNN1A SECISBP2L SEMA5A SFRP4 SH3YL1 SLC38A2 SLC44A4 SMAD3 SMPDL3A
SNHG32 SORL1 SPDEF STC1 STXBP2 SYT17 TFPI2 TNNT1 TOM1L1 TOMM20 TSC22D1 TSC22D3 UBXN1 VEGFA ZKSCAN1 ZNF217 ZNF277 ZNF451

Decreased expression (127):
- GGH (gamma-glutamyl hydrolase)
- RRM2 (ribonucleotide reductase regulatory subunit M2)
- PDSS1 (decaprenyl diphosphate synthase subunit 1)
- TUBA4A (tubulin alpha 4a)
- MPZL1 (myelin protein zero like 1)
- AGT (angiotensinogen)
- POP5 (POP5 ribonuclease P/MRP subunit)
- AMD1 (adenosylmethionine decarboxylase 1)
- LRP8 (LDL receptor related protein 8)
- GCLM (glutamate-cysteine ligase modifier subunit)
- CORO1A (coronin 1A)
- PSME3 (proteasome activator subunit 3)
- SLC1A4 (solute carrier family 1 member 4)
- RTN1 (reticulon 1)
- S100A2 (S100 calcium binding protein A2)
- MCM10 (minichromosome maintenance 10 replication initiation factor)
- LTB (lymphotoxin beta)
- ABAT (4-aminobutyrate aminotransferase)
- MYCBP (MYC binding protein)
- PBK (PDZ binding kinase)
- SFN (stratifin)
- GNAS (GNAS complex locus)
- CCNA2 (cyclin A2)
- MGP (matrix Gla protein)
- HSPH1 (heat shock protein family H (Hsp110) member 1)
- HACD3 (3-hydroxyacyl-CoA dehydratase 3)
- CCND3 (cyclin D3)
- HOPX (HOP homeobox)
- SPRR1B (small proline rich protein 1B)
- KRT6A (keratin 6A)
- POLE2 (DNA polymerase epsilon 2, accessory subunit)
- CDC20 (cell division cycle 20)
- LMO3 (LIM domain only 3)
- CHRDL1 (chordin like 1)
- LBR (lamin B receptor)
- EZH2 (enhancer of zeste 2 polycomb repressive complex 2 subunit)
- FGFBP1 (fibroblast growth factor binding protein 1)
- KRT14 (keratin 14)
- MELK (maternal embryonic leucine zipper kinase)
- PCCB (propionyl-CoA carboxylase subunit beta)
- GPX3 (glutathione peroxidase 3)
- TRAPPC3 (trafficking protein particle complex subunit 3)
- TPX2 (TPX2 microtubule nucleation factor)
- SERPINA1 (serpin family A member 1)
- KRT16 (keratin 16)
- CKLF (chemokine like factor)
- AKR1B10 (aldo-keto reductase family 1 member B10)
- SRM (spermidine synthase)
- CCND2 (cyclin D2)
- DTL (denticleless E3 ubiquitin protein ligase adapter)
- AK1 (adenylate kinase 1)
- LRRC59 (leucine rich repeat containing 59)
- FEN1 (flap structure-specific endonuclease 1)
- CDC25A (cell division cycle 25A)
- TF (transferrin)
- PNP (purine nucleoside phosphorylase)
- CDKN3 (cyclin dependent kinase inhibitor 3)
- LIPG (lipase G, endothelial type)
- SLC5A6 (solute carrier family 5 member 6)
- JPT1 (Jupiter microtubule associated homolog 1)
- POLR2E (RNA polymerase II, I and III subunit E)
- POLR3K (RNA polymerase III subunit K)
- GLIPR1 (GLI pathogenesis related 1)
- PARP2 (poly(ADP-ribose) polymerase 2)
- IL1R2 (interleukin 1 receptor type 2)
- GABBR2 (gamma-aminobutyric acid type B receptor subunit 2)
- H4C3 (H4 clustered histone 3)
- SPP1 (secreted phosphoprotein 1)
- ENO1 (enolase 1)
- SRSF7 (serine and arginine rich splicing factor 7)
- IL13RA2 (interleukin 13 receptor subunit alpha 2)
- FABP5 (fatty acid binding protein 5)
- COTL1 (coactosin like F-actin binding protein 1)
- TMEM45A (transmembrane protein 45A)
- KRT17 (keratin 17)
- BIRC5 (baculoviral IAP repeat containing 5)
- NME1 (NME/NM23 nucleoside diphosphate kinase 1)
- KRT5 (keratin 5)
- EIF4E (eukaryotic translation initiation factor 4E)
- CDC7 (cell division cycle 7)
- VSNL1 (visinin like 1)
- UBE2S (ubiquitin conjugating enzyme E2 S)
- CD24 (CD24 molecule)
- FABP1 (fatty acid binding protein 1)
- SLC16A1 (solute carrier family 16 member 1)
- SUB1 (SUB1 regulator of transcription)
- FRZB (frizzled related protein)
- CYP27B1 (cytochrome P450 family 27 subfamily B member 1)
- SCRG1 (stimulator of chondrogenesis 1)
- LPAR6 (lysophosphatidic acid receptor 6)
- PTGDS (prostaglandin D2 synthase)
- KPNA2 (karyopherin subunit alpha 2)
- MAD2L1 (mitotic arrest deficient 2 like 1)
- SDF2L1 (stromal cell derived factor 2 like 1)
- ICMT (isoprenylcysteine carboxyl methyltransferase)
- PPIC (peptidylprolyl isomerase C)
- SUV39H1 (SUV39H1 histone lysine methyltransferase)
- ZWINT (ZW10 interacting kinetochore protein)
- IFRD2 (interferon related developmental regulator 2)
- HSPA1A (heat shock protein family A (Hsp70) member 1A)
- CKS2 (CDC28 protein kinase regulatory subunit 2)
- STMN2 (stathmin 2)
- GINS2 (GINS complex subunit 2)
- CXCL13 (C-X-C motif chemokine ligand 13)
- KRT6B (keratin 6B)
- RAB5IF (RAB5 interacting factor)
- CTPS1 (CTP synthase 1)
- IFT57 (intraflagellar transport 57)
- SRSF3 (serine and arginine rich splicing factor 3)
- SPRR1A (small proline rich protein 1A)
- CYB561 (cytochrome b561)
- LAPTM5 (lysosomal protein transmembrane 5)
- TUBG1 (tubulin gamma 1)
- BEX1 (brain expressed X-linked 1)
- MS4A6A (membrane spanning 4-domains A6A)
- CCL2 (C-C motif chemokine ligand 2)
- TUBB4B (tubulin beta 4B class IVb)
- CDK1 (cyclin dependent kinase 1)
- ELOVL6 (ELOVL fatty acid elongase 6)
- GPC3 (glypican 3)
- BMP2 (bone morphogenetic protein 2)
- LMO4 (LIM domain only 4)
- PRKCB (protein kinase C beta)
- HIGD1A (HIG1 hypoxia inducible domain family member 1A)
- RANBP1 (RAN binding protein 1)
- VRK1 (VRK serine/threonine kinase 1)
- HMGB3 (high mobility group box 3)
